Organism: Homo sapiens
Source: Enrichr library Diabetes Perturbations GEO 2022
Set type: genes differentially expressed in disease samples or models against controls
Resource: https://appyters.maayanlab.cloud/#/Gene_Expression_T2D_Signatures

Up-regulated or higher (223):
ABCG2, ABCG4, ADAMTS18, ADGRB2, ADGRG2, ADORA2A, AGTR1, AJAP1, ALDH1A1, AMBN, AMTN, ANG, ANO9, AOX1, APOH, AQP10, ARRB1, ARX, ASIC1, ASTN1, AVPR1B, BAIAP2L2, BAMBI, BARD1, BRINP2,
BRS3, BUB1, CA10, CABS1, CACNA1I, CACNG4, CACNG7, CARD11, CARTPT, CCDC141, CD36, CDHR5, CDO1, CHD5, CLU, COL2A1, CORT, CPNE7, CRH, CRTAC1, CRYBA2, CSGALNACT1, CSN3, CYP4F12, DCAF4L2,
DPP4, DSCAM, DTX1, DUOXA1, ELOVL2, EPHA3, EPHX3, EVC2, EYA4, F10, F13A1, F7, FABP12, FABP5, FAIM2, FAP, FEV, FGA, FGB, FGG, FIGN, FRMPD3, FSTL5, FXYD3, FXYD5,
GAB1, GALNTL6, GATA6, GC, GCG, GHRL, GJA3, GLDC, GLI3, GLT1D1, GLUD2, GPC6, GPER1, GPR153, GRAP2, GRM8, HABP2, HAO1, HMGCS2, HS3ST3A1, IGFBPL1, IGSF10, IL10RA, IL13RA2, IL18R1,
IL1R2, IRX1, IRX2, ITPR1, KCNH6, KCNIP1, KCNJ3, KCNT2, KIAA1549L, KIF19, LOXL4, LPAR1, MAMLD1, MAOB, MBOAT4, MEX3A, MGAM2, MGAT3, MKI67, MMP16, MRC1, MS4A8, MUC13, MUC3A, MUC7,
MUSK, MYC, MYO10, MYO18B, NDNF, NEURL1B, NHS, NNMT, NOTCH1, NPNT, NTM, NTRK2, OPALIN, OPRPN, OR51F1, OR51F2, OR52R1, PABPC4L, PAPPA2, PCDH8, PDE4A, PENK, PLCE1, PLPPR1, PLS3,
PLXNB3, PNMA3, POPDC1, POPDC3, POTEJ, POU6F2, PPP2R2B, PPY, PRKCG, PTGER3, PTPRT, PYROXD2, RAB20, RAB3IL1, RAB7B, RAC2, RAMP2, RND3, RNF144A, SACK1B, SCN5A, SEMA3E, SERPINA1, SERTM1, SGCZ,
SH3RF1, SLC17A1, SLC24A3, SLC39A2, SLC44A3, SLC44A4, SLC6A19, SLITRK1, SLITRK6, SMIM24, SMOC1, SNTG2, SPHKAP, SPOCK3, SPTSSB, STC2, STK32A, STK32B, SUCNR1, SYNDIG1, SYTL5, TAS1R3, TCAP, TENM1, TENM2,
TJP2, TM4SF4, TM4SF5, TMEM176A, TMEM176B, TMEM236, TMEM45B, TMEM47, TRPC4, TTR, USH1C, USH2A, USP27X, VEGFC, VIL1, VIM, VIPR1, VSNL1, VSTM2A, VSTM2L, WIPF3, ZNF185, ZNF217

Down-regulated or lower (215):
ACTN2, ADAMTS5, ADAMTSL1, ADCYAP1, ADGRA1, ADRA2A, ANKRD33, ANKRD34C, ANTXR1, ARHGAP18, ARHGAP42, ASB5, ASB9, ASCL1, BHLHE41, BMP5, BPIFC, CABLES1, CABP7, CALD1, CAPN13, CASR, CCDC88C, CCND1, CD9,
CDH22, CDHR1, CDKN1C, CEP295NL, CHAD, CHODL, CHST2, CHST8, CLIC6, CLVS2, CNGA3, COLGALT2, CRYBG3, CST2, CTAGE6, CTNNA3, CYP2U1, CYYR1, DAPL1, DERL3, DISP3, DLK1, DMP1, DMRTA1, DNASE2B,
DNM3, DOCK10, EAF2, ENDOD1, ENTPD3, EPDR1, EPHA8, ERICH2, ERICH5, ESR1, ETS2, FAT1, FBN2, FOXE1, FRAT2, GAD1, GALNT4, GCGR, GEM, GHSR, GLP1R, GLRA1, GREB1, GRIN2A, GRIN2D,
GRIP2, GSN, GSTT2B, GUCY1A2, HADH, HAPLN4, HCLS1, HDAC9, HHATL, HSPB6, IAPP, IGF2, IGSF11, IL20RA, INS, INS-IGF2, INSRR, KCNA1, KCNF1, KCNH1, KCNH7, KCNJ16, KCNQ2, KCTD14, KCTD8,
KIF26A, LAMA2, LCN10, LDLRAD4, LONRF3, LRFN2, LRP4, LRRTM1, LRRTM3, LYPD1, MAFA, MB, MBOAT1, ME1, MEPE, MPP1, NECTIN3, NEFL, NEFM, NIPAL4, NMUR2, NPTX2, NPY, NRG1, NRG3,
OLFM1, OLIG3, OPCML, OR13A1, OXGR1, P2RX2, P2RY1, PANX2, PCDH7, PCSK1, PCSK9, PDX1, PHYHIP, PLA2G4A, PLCH2, PLPP4, PPM1E, PRPH, PRTG, PTGS2, PTPRK, PTPRU, RAPGEF5, RASD2, RASGRF2,
RBFOX1, RBP4, RGCC, RGS16, RXRG, RYR2, SAMD11, SDC4, SERTAD4, SFTPA1, SGIP1, SIX2, SIX3, SLC17A6, SLC18A2, SLC27A2, SLC27A6, SLC2A12, SLC2A2, SLC35D3, SLC45A3, SLC5A4, SLC6A6, SLC9A9, SNCB,
SOD3, SPAG6, SPNS2, SPP1, SSPN, ST6GAL1, STEAP3, SULF2, SYNE2, SYNM, SYT13, SYT16, TCHH, TFCP2L1, TGFBR3, THBD, TIMP2, TM6SF2, TMEM132C, TMEM158, TMEM37, TNS1, TRPM3, TRPM5, TSGA13,
TSHZ2, TSHZ3, TSPAN1, TUBB2B, UNC5A, UNC5B, UNC5D, VAT1L, VCAN, WLS, WSCD2, XYLT1, ZMAT4, ZNF385D, ZNF804A

Set: GSE120299 Alpha-vs-BetaCells Hs Islet
Study: GSE120299
